Organism: Homo sapiens
Source: Enrichr library LINCS L1000 Chem Pert
Set type: genes differentially expressed after treatment with a drug or compound
Resource: https://clue.io/

Up-regulated or higher (89):
ACSF2, AKR1C2, ANXA2P1, APOE, ARHGAP22, ARHGAP28, ASAP2, ASCL1, ATF5, ATN1, ATP2B1, ATP6V0E1, BLTP1, BTF3P11, CA12, CCDC144A, CCL17, CDK2AP1, CDO1, CFDP1, CHRDL1, CIZ1, CLDN18, COLGALT2, COTL1,
CRTAP, CTRB2, DAB2, DCAF11, DGCR6L, DNM1L, DNMT3L, DSG2, DTL, DYNC1LI2, EN1, ETV2, FBXO24, GMNN, GNB5, GNL3L, HEG1, HERC5, HK2, HNRNPA3, HSPA1L, HTR3A, HUS1, IFT122, IGHM,
INF2, ING1, ITCH, ITGA2B, ITGA5, JUN, KAT8, KDM3A, KIF15, KIF25, LMO4, MAP2K2, MEIS3P1, MSH6, MT1G, MTMR7, NABP1, NAXD, NBR1, NCR3, NFIB, NIPSNAP1, NOTCH1, NPRL3, NRP1,
PNLIPRP2, POLB, PPFIBP2, PPIA, QKI, RTN3, TBX10, TDRD3, TFEB, TMEM106C, UBR7, WSB1, XK, ZNF83

Down-regulated or lower (59):
- PTPN13 (protein tyrosine phosphatase non-receptor type 13)
- PTMA (prothymosin alpha)
- CD7 (CD7 molecule)
- BCAT1 (branched chain amino acid transaminase 1)
- APBB2 (amyloid beta precursor protein binding family B member 2)
- BLK (BLK proto-oncogene, Src family tyrosine kinase)
- CNOT6 (CCR4-NOT transcription complex subunit 6)
- RPL23AP32 (ribosomal protein L23a pseudogene 32)
- EED (embryonic ectoderm development)
- STAT5B (signal transducer and activator of transcription 5B)
- PLEKHM1 (pleckstrin homology and RUN domain containing M1)
- CIAO3 (cytosolic iron-sulfur assembly component 3)
- EIF4EBP1 (eukaryotic translation initiation factor 4E binding protein 1)
- ACTL8 (actin like 8)
- MELK (maternal embryonic leucine zipper kinase)
- HSPH1 (heat shock protein family H (Hsp110) member 1)
- DAXX (death domain associated protein)
- ADCY1 (adenylate cyclase 1)
- ANKRD2 (ankyrin repeat domain 2)
- ADGRB3 (adhesion G protein-coupled receptor B3)
- ESS2 (ess-2 spliceosome associated protein)
- GNPDA1 (glucosamine-6-phosphate deaminase 1)
- CCL19 (C-C motif chemokine ligand 19)
- XBP1 (X-box binding protein 1)
- TNFRSF4 (TNF receptor superfamily member 4)
- NREP (neuronal regeneration related protein)
- DNAH3 (dynein axonemal heavy chain 3)
- IGHM (immunoglobulin heavy constant mu)
- CRIPT (CXXC repeat containing interactor of PDZ3 domain)
- BBX (BBX high mobility group box domain containing)
- ZNF79 (zinc finger protein 79)
- BRIX1 (biogenesis of ribosomes BRX1)
- ADCK2 (aarF domain containing kinase 2)
- GATA3 (GATA binding protein 3)
- ASB1 (ankyrin repeat and SOCS box containing 1)
- RAB27A (RAB27A, member RAS oncogene family)
- GABRA6 (gamma-aminobutyric acid type A receptor subunit alpha6)
- ATP6V1D (ATPase H+ transporting V1 subunit D)
- CORO1A (coronin 1A)
- PPID (peptidylprolyl isomerase D)
- CIB2 (calcium and integrin binding family member 2)
- CDKL5 (cyclin dependent kinase like 5)
- CHD7 (chromodomain helicase DNA binding protein 7)
- CALR (calreticulin)
- ZNF586 (zinc finger protein 586)
- OXCT1 (3-oxoacid CoA-transferase 1)
- DUSP3 (dual specificity phosphatase 3)
- FERMT2 (FERM domain containing kindlin 2)
- ANXA9 (annexin A9)
- CNPY2 (canopy FGF signaling regulator 2)
- ARID1A (AT-rich interaction domain 1A)
- BTC (betacellulin)
- SCAND1 (SCAN domain containing 1)
- EAF2 (ELL associated factor 2)
- H2AC8 (H2A clustered histone 8)
- CACNA1I (calcium voltage-gated channel subunit alpha1 I)
- BMP1 (bone morphogenetic protein 1)
- ADGRE5 (adhesion G protein-coupled receptor E5)
- DNAJC4 (DnaJ heat shock protein family (Hsp40) member C4)

Gene set: CPC014 A549 24H-BRD-K72703948-10.0
